CPC001 PC3 6H-er 27319 maleate-10.0
Homo sapiens, Enrichr library LINCS L1000 Chem Pert

Set type: genes differentially expressed after treatment with a drug or compound
Resource: https://clue.io/

Up-regulated or higher (84):
- ABI2 (abl interactor 2)
- ADAM17 (ADAM metallopeptidase domain 17)
- ADCK2 (aarF domain containing kinase 2)
- ADCY9 (adenylate cyclase 9)
- AGER (advanced glycosylation end-product specific receptor)
- AOX1 (aldehyde oxidase 1)
- APBA3 (amyloid beta precursor protein binding family A member 3)
- APOE (apolipoprotein E)
- AREG (amphiregulin)
- ARHGAP19 (Rho GTPase activating protein 19)
- ATP6V0A1 (ATPase H+ transporting V0 subunit a1)
- AVEN (apoptosis and caspase activation inhibitor)
- BCKDHB (branched chain keto acid dehydrogenase E1 subunit beta)
- BCLAF1 (BCL2 associated transcription factor 1)
- BTD (biotinidase)
- CAND1 (cullin associated and neddylation dissociated 1)
- CASQ2 (calsequestrin 2)
- CAST (calpastatin)
- CDKL3 (cyclin dependent kinase like 3)
- COL4A3 (collagen type IV alpha 3 chain)
- COX7C (cytochrome c oxidase subunit 7C)
- CYP1A2 (cytochrome P450 family 1 subfamily A member 2)
- DOCK6 (dedicator of cytokinesis 6)
- DRD1 (dopamine receptor D1)
- EPHX2 (epoxide hydrolase 2)
- GJB3 (gap junction protein beta 3)
- GM2A (ganglioside GM2 activator)
- GNG5 (G protein subunit gamma 5)
- GPRASP3 (G protein-coupled receptor associated sorting protein family member 3)
- HFE (homeostatic iron regulator)
- HSPA1L (heat shock protein family A (Hsp70) member 1 like)
- HTR5A (5-hydroxytryptamine receptor 5A)
- IBTK (inhibitor of Bruton tyrosine kinase)
- IER3 (immediate early response 3)
- IER3IP1 (immediate early response 3 interacting protein 1)
- IFI44L (interferon induced protein 44 like)
- IFNGR1 (interferon gamma receptor 1)
- IGFALS (insulin like growth factor binding protein acid labile subunit)
- IL1R1 (interleukin 1 receptor type 1)
- IL27RA (interleukin 27 receptor subunit alpha)
- ITGB3 (integrin subunit beta 3)
- ITPR1 (inositol 1,4,5-trisphosphate receptor type 1)
- KCTD14 (potassium channel tetramerization domain containing 14)
- KIF22 (kinesin family member 22)
- KLK13 (kallikrein related peptidase 13)
- MACO1 (macoilin 1)
- MAP4K1 (mitogen-activated protein kinase kinase kinase kinase 1)
- MCTP1 (multiple C2 and transmembrane domain containing 1)
- MSX1 (msh homeobox 1)
- NOS2 (nitric oxide synthase 2)
- NOTCH2 (notch receptor 2)
- NOX1 (NADPH oxidase 1)
- NPAS2 (neuronal PAS domain protein 2)
- NQO2 (N-ribosyldihydronicotinamide:quinone dehydrogenase 2)
- NR2F6 (nuclear receptor subfamily 2 group F member 6)
- NR3C1 (nuclear receptor subfamily 3 group C member 1)
- NR3C2 (nuclear receptor subfamily 3 group C member 2)
- NR4A3 (nuclear receptor subfamily 4 group A member 3)
- NRG1 (neuregulin 1)
- NRIP2 (nuclear receptor interacting protein 2)
- NRIP3 (nuclear receptor interacting protein 3)
- NUDT7 (nudix hydrolase 7)
- OR10J1 (olfactory receptor family 10 subfamily J member 1)
- PIN1P1 (peptidylprolyl cis/trans isomerase, NIMA-interacting 1 pseudogene 1)
- PRAMEF11 (PRAME family member 11)
- PRAMEF12 (PRAME family member 12)
- PRPF18 (pre-mRNA processing factor 18)
- RGS9 (regulator of G protein signaling 9)
- RIPOR1 (RHO family interacting cell polarization regulator 1)
- RPA1 (replication protein A1)
- RPAIN (RPA interacting protein)
- RREB1 (ras responsive element binding protein 1)
- RRN3 (RNA polymerase I transcription factor RRN3)
- SRCAP (Snf2 related CREBBP activator protein)
- ST3GAL6 (ST3 beta-galactoside alpha-2,3-sialyltransferase 6)
- TALDO1 (transaldolase 1)
- TBC1D1 (TBC1 domain family member 1)
- TLE4 (TLE family member 4, transcriptional corepressor)
- TM4SF1 (transmembrane 4 L six family member 1)
- WFDC8 (WAP four-disulfide core domain 8)
- WSB1 (WD repeat and SOCS box containing 1)
- ZBTB24 (zinc finger and BTB domain containing 24)
- ZNF821 (zinc finger protein 821)
- ZWILCH (zwilch kinetochore protein)

Down-regulated or lower (217):
AURKA, CDC40, APOM, EZH1, NNT, BCAN, RUVBL1, MAP2K5, HLA-B, ASIC2, EGFR, KIF14, FUT3, BAP1, CLCN4, AMBN, CEP68, MYRF, BNIP3L, UTP25, CRB1, SLC19A4P, HKDC1, ARID5B, RPL39L,
MELK, GALNS, GGTLC2, DEPDC5, MAPKAPK2, GRAMD1C, ABCA5, GTPBP4, AMDHD2, CENPM, CLU, CCL5, CRISP1, SQOR, BAIAP2, HFE, CLINT1, CHIC2, COL9A2, CTRL, CRISP3, RAD51C, INAVA, ICAM1, USP1,
FGFR2, RALA, FTCD, ANGPTL2, CASP3, ARSL, MTERF3, PHGDH, FLAD1, ACTG1, KAT6A, PSMA7, SKIC2, CYP46A1, NUP93, ZNF586, GNA12, AOC4P, PLSCR3, CASP10, BIN3-IT1, CCR9, CAB39, CAMK1D, BAMBI,
DOC2B, MAPKAPK5-AS1, CCT8, DDX3X, MIA2, WASHC5, FFAR3, FOXO1, AQP4, FKSG49, SH3BP5, FOXC2, CALU, ABCC3, SMNDC1, ZNF160, EDIL3, KHDC4, CRK, DCAF6, LAMB1, AUP1, ECI2, ADH5, ANKRD10,
JMJD6, LPGAT1, EED, NUS1P3, STAT5B, ELAVL1, SLC52A1, ABCD2, REEP5, EPHA3, HDGFL3, DHPS, CHI3L1, CHRNG, LIPA, ATF1, PYCR1, FAM149B1, LDLRAD4, REG1CP, CBFB, ARHGAP25, HSPH1, KLHL21, CCND3,
DRAM1, ANXA4, MVB12B, ACAA1, FAIM, EXO5, ABCA1, GUCA1A, FLJ42627, DAP, DERA, ITGB3BP, CSH1, AKAP13, NMT1, AIP, DPYSL3, URI1, CDKN1C, EDNRB, DNAJA3, ADAMTS1, ENSA, CHRNA5, ARL6IP1,
SESN1, AVPR1A, GNAL, ACVRL1, ADAM22, JPT2, SORBS3, IGFBP1, ASB1, AASS, ERAP1, CYP20A1, RECK, USP6NL, CASKIN2, BTG3, DDX4, CTF1, FOXG1, COL9A1, AMACR, HNRNPH3, DAB1, CARMIL1, CAMK1G,
ADORA1, FAM53C, HLA-C, HEMK1, DOP1A, FKBP8, CCN2, GJB1, TMCO1, CD84, KXD1, BCL2L1, DEGS1, CASP6, HSD17B11, BABAM2, ELAC1, ARID3B, DUS2, PSPH, GBX2, PPP1R17, RFC2, GALNT7, HSF1,
C3, APLP2, SLC25A14, SYP, ARRB2, BHLHE40, LINC00597, ARMC9, BAD, B4GALT1, CYLD, GAS2, FBXO38, PAXBP1, ARHGAP44, CYP27B1, HEG1
